Organism: Homo sapiens
Source: Harmonizome dataset Tahoe Therapeutics Tahoe 100M Perturbation Atlas
Set type: drug perturbation
Association: gene-drug perturbation associations by differential expression of gene following drug perturbation
Measurement: gene expression by RNA-seq

Increased expression (100):
HSP90AA1, LMO7, CEMIP, DSCAM, HSPH1, PPP1R15A, HSPA8, HMGA2, FLNB, MCL1, VEGFA, COL5A1, SEPTIN9, CD55, YTHDC1, HSPA1B, HOOK2, PCBP2, SERPINE1, GLIS3, EXT1, KRT17, AHNAK, PDLIM5, MTUS1,
SMAD3, RNF213, KDM4C, CANX, PDE3A, INTS6, ATOSA, SH3RF1, N4BP2L2, MICAL2, ITGA5, SMURF1, SLC5A3, DNMBP, MYO9B, ELF3, EFNB2, CLIC4, WWC2, RAB7A, PAPOLA, DNAJB1, CNOT2, APLP2, BASP1,
FNDC3B, EIF3A, CYP3A5, IPO7, TTC3, RAB11FIP1, TLK1, FXR1, NHS, RPL4, FAM168A, PLAUR, HNRNPU, PRKG1, ZNF638, CALM2, BTBD9, CAMKMT, MAFK, USP53, PCCA, LDHA, PRPF40A, COL5A2, NAA35,
KCNMA1, VCL, PIK3C2A, KLF5, ADAR, PHF21A, PTPN14, DYNC1H1, ATF6, USP9X, KDM5C, COLEC11, RALGAPA2, ZBTB38, SLC35F3, ARHGAP21, DTNA, USP47, SNTB1, HDLBP, FHIT, FOXO1, APP, ERRFI1, FUBP3

Decreased expression (100):
GAPDH, FTL, TMSB10, MT2A, PITPNC1, VIM, IFIT2, MAST4, SYNE2, LRRFIP1, B2M, ZC3HAV1, ARID4B, AKAP9, ERC2, STC1, KDM6A, AKAP12, MUC16, PABPC1, F3, SPAG9, P4HA1, FN1, RIGI,
PTPRM, B4GALT5, SEMA3C, SRPK2, SETD5, NR3C1, MBNL1, PERP, ITGA2, IGF1R, TAOK3, BZW1, NBEAL1, MDM2, MYO1E, ABLIM1, TBC1D8, RPL35A, GRB10, RAB8B, KMT2C, PTMA, MSI2, CUX1, RAD51B,
MYO9A, NEK7, ASPH, MAP4K4, MAML2, YWHAE, ANKRD12, TRA2A, LAMB3, CCNI, PLCB1, OSMR, IFIH1, MED13L, GULP1, IMMP2L, ENO1, NIPBL, LOC112694756, UBC, ACTG1, NEDD4L, TAX1BP1, ZMYM2, HECTD1,
IFIT3, PARD3, SDC4, OGA, KMT2E, GNAQ, RPLP1, NPEPPS, MAP4K5, GOLGA4, RAB6A, SMCHD1, JUP, KDM7A, RPL31, SVIL, LCORL, BRWD1, TMOD3, RAP1B, ABTB2, KDM5B, UBE3A, HECTD4, NPC1

Gene set: Artesunate_NCI-H2122
Artesunate perturbation in NCI-H2122 cell line (Tahoe Therapeutics)
